Organism: Homo sapiens
Source: Harmonizome dataset NIBR DRUG-seq U2OS MoA Box Gene Expression Profiles
Set type: drug perturbation
Association: gene-drug perturbation associations by differential expression of gene following drug perturbation
Measurement: gene expression by RNA-seq

Increased expression (52):
- RPS18 (ribosomal protein S18)
- RPL18A (ribosomal protein L18a)
- GNG5 (G protein subunit gamma 5)
- RPS14 (ribosomal protein S14)
- MYL2 (myosin light chain 2)
- RPS16 (ribosomal protein S16)
- RRP9 (ribosomal RNA processing 9, U3 small nucleolar RNA binding protein)
- SRMS (src-related kinase lacking C-terminal regulatory tyrosine and N-terminal myristylation sites)
- RPL28 (ribosomal protein L28)
- TMEM147 (transmembrane protein 147)
- URGCP-MRPS24 (URGCP-MRPS24 readthrough)
- ATOX1 (antioxidant 1 copper chaperone)
- MAGED1 (MAGE family member D1)
- COX8A (cytochrome c oxidase subunit 8A)
- BSG (basigin (Ok blood group))
- SEMA4A (semaphorin 4A)
- LGALS1 (galectin 1)
- GAPDH (glyceraldehyde-3-phosphate dehydrogenase)
- KRT17 (keratin 17)
- UQCR10 (ubiquinol-cytochrome c reductase, complex III subunit X)
- TIMP1 (TIMP metallopeptidase inhibitor 1)
- HSPBP1 (HSPA (Hsp70) binding protein 1)
- DGCR6L (DiGeorge syndrome critical region gene 6 like)
- TECR (trans-2,3-enoyl-CoA reductase)
- EIF5AL1 (eukaryotic translation initiation factor 5A like 1)
- RPL37A (ribosomal protein L37a)
- SEC61A1 (SEC61 translocon subunit alpha 1)
- CDC20 (cell division cycle 20)
- IFITM3 (interferon induced transmembrane protein 3)
- FKBP4 (FKBP prolyl isomerase 4)
- ADAMTS17 (ADAM metallopeptidase with thrombospondin type 1 motif 17)
- PPIC (peptidylprolyl isomerase C)
- IMPDH2 (inosine monophosphate dehydrogenase 2)
- ROMO1 (reactive oxygen species modulator 1)
- NDUFB10 (NADH:ubiquinone oxidoreductase subunit B10)
- PRPF8 (pre-mRNA processing factor 8)
- RPL15 (ribosomal protein L15)
- NDUFA11 (NADH:ubiquinone oxidoreductase subunit A11)
- HMGA1 (high mobility group AT-hook 1)
- INTS11 (integrator complex subunit 11)
- RPS15 (ribosomal protein S15)
- KRT18 (keratin 18)
- ETV4 (ETS variant transcription factor 4)
- RABAC1 (Rab acceptor 1)
- LMNA (lamin A/C)
- RPL18 (ribosomal protein L18)
- COX6B1 (cytochrome c oxidase subunit 6B1)
- POLR2E (RNA polymerase II, I and III subunit E)
- DDX49 (DEAD-box helicase 49)
- AURKAIP1 (aurora kinase A interacting protein 1)
- RPS5 (ribosomal protein S5)
- KEAP1 (kelch like ECH associated protein 1)

Decreased expression (116):
GNAS RBM3 RPL12 RPL9 ACTG1 YBX1 RPL4 NCBP2AS2 RPL27A COMMD7 DDX5 RPS23 SRP14 RPL30 RPS21 RMDN1 SRSF3 MTCH1 DOK5 BUB1B CTNNAL1 RPS12 RPL34 PRELID3A RSL24D1
NOTCH2NLC FTH1 RPS8 YBX3 FOXD1 HLA-B TPM1 GTF3A PINK1 ZNF207 SRSF2 RPS27A EEF1A1 DYNLL1 TPT1 CASP9 ARPC2 NME1-NME2 DHRS2 RPL23 CROT EIF1 ATP5F1E EIF5 RPS17
PCBP1 GRSF1 LAMTOR5 MUSK MCM3 RABGGTB ACOT13 TARDBP PTMA STMN1 DERA TOMM7 GPBP1 MTPN GOLGB1 CHCHD2 SIVA1 JPT1 TELO2 CLPTM1L NBEAL1 PIK3IP1 RNASE7 PDPK1 NDUFB6
PIP5K1A STARD5 MICAL3 PGK1 TAF7 SMIM8 SNRPC CBX3 FSTL1 LAPTM4B RPL37 NADK2 ING3 MSX1 SH3BP5 NSA2 COA1 CEP55 UQCRQ KLF3 CNOT7 ERH RPS20 CIAO2A MTOR
WNT5A EIF4A2 HINT1 PDLIM5 CAPN2 ANXA5 PRDX1 RPS3A MAGEA4 CENPF COPRS PAGE2 SC5D TRNT1 PRPS2 RNF11

Gene list: AD-31-GO06_10uM
Dose=10uM, 7-chloro-3-[3-(dimethylamino)propyl]-2-sulfanylidene-1H-quinazolin-4-one (Novartis, 57331603)
Link: https://pubchem.ncbi.nlm.nih.gov/compound/57331603
